Gene list: CPC014 HCC515 6H-s1122-10.0
Species: Homo sapiens
Database: Enrichr library LINCS L1000 Chem Pert
Set type: genes differentially expressed after treatment with a drug or compound
Resource: https://clue.io/

Up-regulated or higher (113):
- ATP8B2 (ATPase phospholipid transporting 8B2)
- LAP3 (leucine aminopeptidase 3)
- SLC29A1 (solute carrier family 29 member 1 (Augustine blood group))
- FUBP1 (far upstream element binding protein 1)
- AOX1 (aldehyde oxidase 1)
- PKLR (pyruvate kinase L/R)
- RETREG2 (reticulophagy regulator family member 2)
- COL6A1 (collagen type VI alpha 1 chain)
- EN1 (engrailed homeobox 1)
- ART3 (ADP-ribosyltransferase 3 (inactive))
- CHKB (choline kinase beta)
- EID1 (EP300 interacting inhibitor of differentiation 1)
- GNG5 (G protein subunit gamma 5)
- GRM5 (glutamate metabotropic receptor 5)
- ENTREP3 (endosomal transmembrane epsin interactor 3)
- HESX1 (HESX homeobox 1)
- AKIRIN2-AS1
- TGM3 (transglutaminase 3)
- ITGA4 (integrin subunit alpha 4)
- DENR (density regulated re-initiation and release factor)
- PROM1 (prominin 1)
- EDA2R (ectodysplasin A2 receptor)
- IFT81 (intraflagellar transport 81)
- ATXN2L (ataxin 2 like)
- ANXA2P2 (annexin A2 pseudogene 2)
- FLNA (filamin A)
- LDLRAP1 (low density lipoprotein receptor adaptor protein 1)
- IFI44L (interferon induced protein 44 like)
- SSTR3 (somatostatin receptor 3)
- ESR1 (estrogen receptor 1)
- TIPARP (TCDD inducible poly(ADP-ribose) polymerase)
- ARG2 (arginase 2)
- ZSCAN2 (zinc finger and SCAN domain containing 2)
- ITSN2 (intersectin 2)
- FOXM1 (forkhead box M1)
- SIRT5 (sirtuin 5)
- WNT7A (Wnt family member 7A)
- DHDDS (dehydrodolichyl diphosphate synthase subunit)
- P2RY2 (purinergic receptor P2Y2)
- RGS5 (regulator of G protein signaling 5)
- SLC3A2 (solute carrier family 3 member 2)
- DICER1 (dicer 1, ribonuclease III)
- CALCRL (calcitonin receptor like receptor)
- ACOX1 (acyl-CoA oxidase 1)
- ALPK1 (alpha kinase 1)
- IL17RC (interleukin 17 receptor C)
- BCL6 (BCL6 transcription repressor)
- TRIM13 (tripartite motif containing 13)
- CYP1A2 (cytochrome P450 family 1 subfamily A member 2)
- CNOT8 (CCR4-NOT transcription complex subunit 8)
- HK2 (hexokinase 2)
- HNRNPH2 (heterogeneous nuclear ribonucleoprotein H2)
- HSD17B11 (hydroxysteroid 17-beta dehydrogenase 11)
- ARHGAP33 (Rho GTPase activating protein 33)
- KRT5 (keratin 5)
- PARD3 (par-3 family cell polarity regulator)
- CHRD (chordin)
- IL17RB (interleukin 17 receptor B)
- KAZALD1 (Kazal type serine peptidase inhibitor domain 1)
- IKZF1 (IKAROS family zinc finger 1)
- HSPA1A (heat shock protein family A (Hsp70) member 1A)
- CASP10 (caspase 10)
- ADI1 (acireductone dioxygenase 1)
- CDH6 (cadherin 6)
- ADD3 (adducin 3)
- ARHGEF6 (Rac/Cdc42 guanine nucleotide exchange factor 6)
- NOS3 (nitric oxide synthase 3)
- DEFB1 (defensin beta 1)
- B3GNT3 (UDP-GlcNAc:betaGal beta-1,3-N-acetylglucosaminyltransferase 3)
- FBN2 (fibrillin 2)
- TMCO1 (transmembrane and coiled-coil domains 1)
- ZSWIM1 (zinc finger SWIM-type containing 1)
- PHC1 (polyhomeotic homolog 1)
- FBXL12 (F-box and leucine rich repeat protein 12)
- RAB11B (RAB11B, member RAS oncogene family)
- LYRM1 (LYR motif containing 1)
- GSTZ1 (glutathione S-transferase zeta 1)
- CHRNA2 (cholinergic receptor nicotinic alpha 2 subunit)
- PRAMEF11 (PRAME family member 11)
- NPRL3 (NPR3 like, GATOR1 complex subunit)
- GPER1 (G protein-coupled estrogen receptor 1)
- DHRS2 (dehydrogenase/reductase 2)
- DNAH3 (dynein axonemal heavy chain 3)
- RPL18 (ribosomal protein L18)
- PLXNA1 (plexin A1)
- HNRNPDL (heterogeneous nuclear ribonucleoprotein D like)
- APOBEC3A (apolipoprotein B mRNA editing enzyme catalytic subunit 3A)
- ANXA2P1 (annexin A2 pseudogene 1)
- WSB2 (WD repeat and SOCS box containing 2)
- EMX1 (empty spiracles homeobox 1)
- ME2 (malic enzyme 2)
- MACIR (macrophage immunometabolism regulator)
- ASCL1 (achaete-scute family bHLH transcription factor 1)
- DRD1 (dopamine receptor D1)
- GRIK1 (glutamate ionotropic receptor kainate type subunit 1)
- CDV3 (CDV3 homolog)
- ABR (ABR activator of RhoGEF and GTPase)
- PLSCR2 (phospholipid scramblase 2)
- CRBN (cereblon)
- APAF1 (apoptotic peptidase activating factor 1)
- PDE4DIP (phosphodiesterase 4D interacting protein)
- KRT10 (keratin 10)
- DLGAP2 (DLG associated protein 2)
- SIKE1 (suppressor of IKBKE 1)
- ACTL6B (actin like 6B)
- KLF9 (KLF transcription factor 9)
- APOBEC3B (apolipoprotein B mRNA editing enzyme catalytic subunit 3B)
- B3GNT1
- CGREF1 (cell growth regulator with EF-hand domain 1)
- CROCCP3 (CROCC pseudogene 3)
- AGRN (agrin)
- FMO2 (flavin containing dimethylaniline monoxygenase 2)
- CNOT3 (CCR4-NOT transcription complex subunit 3)

Down-regulated or lower (69):
ADRA1A, AP1M2, ARHGAP32, ARHGAP33, ASAP2, ASGR2, ASXL2, ATG12, ATP6V1C1, ATXN7L1, AURKA, B3GALT1, B9D2, BAZ2A, BCR, C6orf62, CAMK1G, CAPRIN2, CD33, CDK1, CHRNA5, CTRB2, CUL9, CYP2A7, DEK,
DNASE1L1, DOC2B, DPF2, DPP6, DYRK1B, EBAG9, EED, EIF5A, EPB41L1, ERVMER34-1, FAM131B, HBB, HEBP1, HKDC1, HSPG2, HTR3A, IFNA2, IL16, ITGA6, JUN, KLC2, KLHL21, LHX1, LIPA, LPGAT1,
MACF1, MMP2, NPRL3, NRG1, PIGF, PPP2R5D, PSMG1, PTPN21, RASA1, RBMS1, SH3BP5, SLC19A4P, SLC2A6, SOS2, STMN1, SYNE2, SZRD1, USP1, ZBTB35
